# Ring1B Occupancy Escs Ezh1 GSE140894 1

Organism: Mus musculus
Source: Enrichr library RNAseq Automatic GEO Signatures Mouse
Set type: genes differentially expressed between conditions of a GEO RNA-seq study

Up-regulated or higher (250):
Dcaf7, St8sia1, Ly6g6e, Unc13b, Bcl11a, Egr1, Smad3, Nrip1, Slc22a21, Hipk3, Prdm16, Cphx1, Chsy1, Ppm1l, Hipk2, Tril, Ammecr1, Cpeb2, Ncor2, A930004D18Rik, Mecom, Foxa1, Sec63, Galnt2, Sox1,
Setbp1, Atp10a, Ccdc158, Cbx8, Meis1, Hspa4l, Sobp, Dab2ip, Pde3b, Sgcd, Ptpru, Myo6, Cracd, Gm6505, Zic2, Wnt5a, Wfdc2, Mycl, Epb41l1, Cd55, Zfyve9, Ppp2r2a, Ptprd, Irx3, Jak1,
Heg1, Sox21, Gm4332, Col4a2, Sowahc, B4galt4, Dmrt3, Bag3, Apoo-ps, Aqp7, Srgap1, Zmiz1, Plce1, Rnf213, Neil3, Lrp6, Cpd, Prep, Zfp362, Stxbp5, Man1a, Tbx20, Gse1, Rere, Pbx3,
Brpf3, Bcl11b, Fgf13, Znrf3, Bend4, Tcf12, Dchs2, Trip11, Epas1, Kirrel1, Scmh1, Kcnk3, GM15662, Rel, Barx1, St7, Ssh2, Frmd6, Pcbp2, Gm43540, Steap3, Hoxd11, Nbea, Il1rl2, Rps2-ps6,
Gm15427, Eomes, Arfgef1, Bcor, Hoxd10, Nfib, Pou4f2, Prkar2b, Trio, Zfpm1, Susd5, Ccdc141, Slc2a13, Dpysl5, Adamts9, Dpysl3, Gm20518, Entrep1, Siah2, Mllt3, Rad50, Ptpn23, Fgd5, Gpr63, Bmpr2,
Plekhh2, Bahd1, Dact1, Fbn2, Gm6311, Hoxc13, Zfhx4, Fzd1, 9430025C20Rik, Rassf8, Hoxd8, Nkx2-3, RP23-402O17.1, Sh3bgrl2, Ddx43, Tut4, Bmi1, Actn1, Upf1, Tbx15, Foxd1, H2bc27, Zdhhc23, Rnf157, Baz2b,
Abca1, Kif2a, Gata4, Gpc6, Fam110d, Msc, Erbin, Mpzl2, Zc3hav1, Gm12896, Six1, Spen, Pcsk6, Ccnd2, Cdkn2c, GM17555, Slc7a5, Prdm1, Col4a1, AU015836, Ralgds, Zbtb10, Cmip, Sec24b, Pknox2,
Ror2, Tbx18, Gpr82, Six6, N4bp2, Prex2, AI314180, Prag1, Lefty2, Septin8, Sall3, Gm12895, Satb2, H2bc1, Hfe, En2, Pde5a, Cc2d2b, Csk, Sp8, Prkch, Smap1, Scd1, Stox2, Bcl2l11,
B3galt2, Hoxd9, Gm9797, B430305J03Rik, Frem1, AC139131.1, Map3k5, Fras1, Mycbp2, Cited2, Tal1, Plxnd1, Lhx2, Amd-ps3, Mbnl1, Ptgfrn, Hmga2, Anpep, Nav1, Hmcn1, Clint1, AC182748.3, Bcorl1, Lcor, Eif5b,
Ptn, Man1a2, Commd3, Prmt8, Hoxd13, Sfmbt2, Dmrta2, Spsb4, Sptbn2, Igf1r, Meis2, Cbx2, Efna5, Slit2, Gm14117, Hoxa3, Gm14405, Gm2163, Phc2, Id4, Sh3pxd2a, Abcc3, Tmcc2, Klf4, Plekhg3

Down-regulated or lower (250):
Set, Atp5mk, Ppp1r8, Mphosph10, Elob, Gm10297, Zfp830, GM43796, Kif2c, Gm10146, H2-M6-ps, Snrpg, Xrcc1, Nme2, Polr2k, Glmp, Romo1, Hypk, Serpine3, Fbl, Gapdh-ps16, Plin3, Zmat4, GM9817, Mkrn1,
Scnm1, Sde2, Cisd3, Gm8797, Smn1, Nop16, F2rl1, Rpl38, Gtpbp4, Gm14419, Capsl, Dppa4, Cd68, Gm3005, Gm6397, Nop58, Gm5900, 1700064H15Rik, Cox7c, Dad1, Rpl3, Thbs2, Mmachc, Plppr3, Dpy30,
H2-DMb1, Clpp, Senp3, Eif3a, Gm13736, Atp5me, Tlcd1, Sox15, Ndufb10, Atp6v1d, Rad23b, Slirp, Ndufa3, Gpr19, Anxa11, Dppa2, Gm20541, Sap25, Rgl2, S1pr2, Cbx1, Supt5, Kat2b, Lrriq4, Gla,
Med18, Atp6v0c, Trub2, Mix23, Pin4, Ptges3-ps, GM20390, Rpl17-ps5, Atp5if1, Sf3a3, Arln, Pnp2, BC030867, AU018091, Ftsj3, Crmp1, Acp6, Ubxn1, G3bp2, Phf23, Tmem258, Uba52, Gm28035, Rpl23, Emd,
Gemin7, Gm29216, Smim40-ps, Erp29, Rragb, Cenpt, Gpx1, Psma2, Mrpl45, Zbtb8a, Cds2, Clp1, Fam50a, Il33, Eras, Gm42791, Sod1, Rpl34, Pdhb, Rtel1, Hirip3, Hspe1, Renbp, Get3, Mat2b,
Chchd2, Rps29, Pdzd4, Cnot8, Gm7451, GM9747, Hdac6, Rab11b-ps2, Zfp428, Ncapd2, Poldip2, Gm28437, Dnajc7, Gm14322, Mllt11, Dynlt1-ps1, Gm26980, Lsm14b, Gm10163, Mrps18c, Mrps31, Gtf3c6, Sertad3, Nub1, 4930524J08Rik,
Dbp, Zmat2, Opn1sw, Tmem160, Cbx3, Rtraf, Ripply1, Hmces, Selenoh, Cfdp1, Rpl37, Gsta4, Lsg1, Polr2i, Fxr2, Tmed9, Cirsr, Ubr7, Sbds, Gm38393, Gtf2h5, Tssk5, Cxcl12, Nit2, Kpna2,
Nemf, Psmb3, Hdac1, Rab3a, Etv5, Gm13147, Nbdy, Ftl1, Patl2, Gm8186, Map4k1, Zfp655, CAAA01093181.2, Gm8399, Prune1, Uqcc3, Fau, Hmgxb4, Ech1, Shkbp1, C5ar2, Trim2, Hnrnph2, H4c17, Atox1,
Bccip, Pnp, Flcn, Bcas2, Hdac1-ps, Gm10177, Gtf2h1, Cbx3-ps7, Foxp1, Ifi30, Mfap1b, Cbx3-ps2, Zfp940, 2410004B18Rik, Rps2-ps10, Sec61g, Gm28036, Utp3, Nasp, Mrpl14, Slc25a19, Hook2, Hmgb1-ps2, BC048609, Pttg1,
Orc1, Sat1, Dnttip2, Zfp740, Twf2, Zcchc10, Slc7a3, Utp14a, Snapc5, Armcx4, Gm13341, Eed, Nipsnap1, Gm12751, Sod2, Armcx1, Ier2, Amt, Gm5641, Ndufv3, Mrpl21, Tomm6, Lmo1, Pfdn2, Arid4a

Study: GSE140894
